# CPC001 VCAP 6H-estriol-10.0

Organism: Homo sapiens
Source: Enrichr library LINCS L1000 Chem Pert
Set type: genes differentially expressed after treatment with a drug or compound
Resource: https://clue.io/

Up-regulated or higher (6):
EPB41L1 CAPRIN1 KRAS LPGAT1 LOX CPNE3

Down-regulated or lower (8):
APOE, AQP5, ATP2C1, CDC45, DLK2, ERG28, G6PC2, PTBP2
